Organism: Homo sapiens
Source: Harmonizome dataset LINCS L1000 CMAP Signatures of Differentially Expressed Genes for Small Molecules
Set type: small molecule perturbation
Association: gene-small molecule associations by differential expression of gene following small molecule perturbation
Measurement: gene expression by L1000 assay

Increased expression (55):
AQP3, CXCL9, KRT6A, DST, BTG2, RND3, ARL4C, PCDH7, TES, GNA15, ZNF274, RTN1, NSDHL, PTP4A3, JAG1, SPRED2, UBE2L6, EXT1, CD44, MAOA, SLC6A8, ANGPT2, TIMP1, LYN, ARG2,
IFNAR1, NVL, SCGB1D2, 1060P11.3, CPE, SCGB2A1, TMEM158, LPAR6, SHB, GABRE, KRT15, CTNND1, FILIP1L, KDR, ARNT2, UBE2J1, TGFA, CASP10, NIBAN1, DIPK1A, JCHAIN, PMM2, ABCF1, PLA2G4A, A2M,
MEST, TBC1D9, ARMCX1, TFPI2, HLA-DQA1

Decreased expression (45):
GSTM3 MGP KDELR3 AK1 ECI2 LTF RPL38 ANGPT1 AGR2 SERPINE2 PGC CCND1 EIF4G1 HSP90AA1 LPL SOX9 RPS11 PEBP1 CHPT1 DLC1 DKK1 TSPAN8 FZD7 BAALC ME2
PLEC FOLR1 TCN1 NPR3 RGS4 HSPD1 RPL27A KLF6 PRSS3 HOXC6 ARG1 RPL37A ATP6V0E1 ANK3 C6orf62 S100A12 CXCL8 PTX3 PLK1 EGR3

Set: BRD-K84924563_6-diazo-5-oxo-l-norleucine_MCF7_24.0_h_40.0_um
